CPC019 PC3 6H-BRD-K58288048-10.0
Homo sapiens, Enrichr library LINCS L1000 Chem Pert

Set type: genes differentially expressed after treatment with a drug or compound
Resource: https://clue.io/

Up-regulated or higher (108):
ACTG1 ADH5 AKR1C3 ALOX5AP APOE AQP1 ARHGAP19 ARHGAP28 ARHGEF3 ASRGL1 ATF1 ATP2B1 ATP6V1D ATXN10 ATXN2L BBIP1 C2CD5 CA14 CA4 CALHM2 CALY CARMIL1 CCDC144A CCDC181 CCL19
CCL25 CCL5 CDC14B CDH3 CDHR1 CEBPD CENPS CHKB CHMP4A CLDN7 CLEC4A CLN8 CMPK1 CPNE3 CTF1 DCAF10 DICER1 DLEC1 DNAI2 DTL DYNC2LI1 EDA EIF1AX ENPP1 ERLIN1
ESD FAM149B1 FBXO9 FLJ42627 FRMPD1 GABRA6 GRID2 H4C4 HDAC6 HLA-DRA HNRNPH3 HSD17B11 IDUA IGHM IKZF1 IL17RC IQCC ITCH JUN KAZN KCNMA1 LRPAP1 MAIP1 MLN NALF1
NAXD NEU2 NOS3 NOTCH1 NPEPL1 NPHP4 NR0B1 NR0B2 NR2E3 NUDT21 OR10J1 OR2B2 PAX4 PCLAF PPP1R14B PROM1 PTK2B PTMA PVR RAP1GAP REEP4 RREB1 SLC25A5 SLC27A3 SMNDC1
SOX11 TMEM230 UGDH VAV3 VPS26C WASHC3 ZNF329 ZNF821

Down-regulated or lower (15):
- AIM2 (absent in melanoma 2)
- MAPKAPK2 (MAPK activated protein kinase 2)
- ACTR5 (actin related protein 5)
- EED (embryonic ectoderm development)
- HROB (homologous recombination factor with OB-fold)
- BTBD7 (BTB domain containing 7)
- COPB2 (coat protein complex I subunit beta 2)
- OXCT1 (3-oxoacid CoA-transferase 1)
- DR1 (down-regulator of transcription 1)
- JMJD6 (jumonji domain containing 6, arginine demethylase and lysine hydroxylase)
- IL13RA1 (interleukin 13 receptor subunit alpha 1)
- WASF3 (WASP family member 3)
- ARID3B (AT-rich interaction domain 3B)
- RECK (reversion inducing cysteine rich protein with kazal motifs)
- DDX3X (DEAD-box helicase 3 X-linked)
